Dimethyl fumarate_SW480
Homo sapiens, Harmonizome dataset Tahoe Therapeutics Tahoe 100M Perturbation Atlas

Dimethyl fumarate perturbation in SW480 cell line (Tahoe Therapeutics)

Set type: drug perturbation
Association: gene-drug perturbation associations by differential expression of gene following drug perturbation
Measurement: gene expression by RNA-seq

Increased expression (100):
ROBO2 EZR GAPDH SLC2A1 ROBO1 MAML2 ITPR2 NKD1 CEMIP2 ATXN1 MGAT5 RUNX1 POLR2A PPFIBP1 MYH9 SLC2A3 EEF2 SEMA3A PABPC1 NAV2 TNS3 KRT8 KIZ PTPN14 DSPP
NFAT5 ENO1 EGR1 PCBP2 BCL2L1 CD46 MYCBP2 TXNIP HSP90AB1 AKAP9 MACC1 CENPF DST EFNB2 PDE4D ANXA2 HNRNPA1 FYN SRRM2 ZBTB20 ARF4 MACF1 LRBA ETNK1 SERPINE1
RERE TBC1D5 MBD5 HDAC8 SBF2 PHLDA1 ARHGEF12 HDAC4 MSN TGFBR2 RPL3 EIF4B MBNL2 GBE1 PRAG1 MCL1 RAD51B APLP2 PGK1 CDK19 CMIP PEAK1 LRP6 NONO BCLAF1
OXR1 ITGA6 SFPQ TOP2A SVIL TNS4 SPTBN1 P4HB FOS VMP1 SPRED2 SYT1 POTEF ANO6 ABHD2 PRELID2 WWOX ACTN1 KDM4C PROX1 ZNF638 TEAD1 ZNRF3 EMP1 VGLL4

Decreased expression (100):
PTMA, TMSB10, TPT1, CCND1, RPS24, HSPA5, RPL35A, AKAP12, HNRNPU, SLC5A3, HSPH1, MT2A, RPL36A, AHNAK, IER3, SDK1, GNB1, RPLP1, PTGES3, MTHFD1L, NAP1L1, NOP56, TFRC, RPS23, DCBLD2,
RPL38, HMGB1, HNRNPH1, RPS27A, SMURF2, CALM2, MARCHF6, YWHAB, TBL1XR1, EPCAM, PDGFA, TAF1D, FTL, NPR2, RPS21, ERO1A, CBFB, RPLP2, RPL31, RPL34, KDM3A, SLC25A36, TMSB4X, RPL32, DDX17,
RPL6, RPS13, KHSRP, MTAP, ABI2, TRMT11, LARP1, HNRNPA2B1, ACACA, UGGT2, GMDS, GTF2IRD1, MT1X, UBE2I, RBP1, SLC20A1, CALR, HPCAL1, RPS19, RPS25, UBE2K, ABLIM1, SLC38A1, HNRNPAB, EIF5B,
VKORC1L1, STT3B, RPS29, SINHCAF, SMARCC1, HNRNPD, TRIM56, PA2G4, ARIH2, B4GALT5, IPO7, RNF168, ANKRD10, NOP58, DNAJB1, RPL19, CRK, PARK7, ANO1, DDX56, AK1, CUL1, TUBA1B, GCLC, NAA50
